# Brivudine

Organism: Homo sapiens
Source: Enrichr library LINCS L1000 Chem Pert Consensus Sigs
Set type: genes differentially expressed after treatment with a drug or compound
Resource: https://maayanlab.cloud/sigcom-lincs/#/Download

Up-regulated or higher (246):
ABCC5, ABCG2, ABR, ACP6, ADD3, ADPRM, AGPS, AGR2, AHCYL1, AK4, AMDHD2, AP1S1, AP1S2, ARHGAP15, ARHGAP26, ARHGEF6, ARID5B, ARPC5, ATP2B4, BACE2, BHLHE41, BLVRB, BRD2, CAPRIN1, CAPZB,
CCNB1, CD2, CD99, CDH2, CDH3, CHL1, CKB, CLDN4, CLDND1, CLGN, CNN3, COL1A2, COL4A5, CSGALNACT1, CSTB, CX3CL1, CXADR, CXCL1, CXCL2, CXCL3, CXCL8, DACH1, DAXX, DCBLD2, DHRS3,
DIRAS3, DNAJC9, DPYD, DRC9, DYRK3, ECI2, EFNB2, EGR3, EIF2S3, EIF5, EIF5A, ELOVL5, EMP1, ENC1, ENO2, EPHA3, ERAP2, EXOC5, EYA2, FAM171A1, FBXW2, FCER1A, FCN1, FGL2, FKBP5,
FLI1, FLNA, FLOT1, FUT8, FYB1, GADD45G, GASK1B, GCLC, GEM, GLO1, GLUL, GNA13, GNAS, GPATCH8, GPM6A, GPM6B, GSN, GSTO1, HAS2, HIPK3, HMG20B, HOXB7, HP, HP1BP3, HPF1,
IDE, IFI16, IFI44, IFI44L, IGFBP2, IKZF1, IL2RG, IL6ST, IQGAP2, ITGA6, ITGB3, IVNS1ABP, KCTD12, KCTD20, KDM3A, KIF5C, KLF5, KLK11, KLK3, LCP2, LEF1, LGR5, LMO4, LRBA, LTA4H,
LYN, MAFF, MAP1B, MAP2K6, MAPK14, MARCKS, MDK, MECOM, MICA, MLLT11, MMP12, MMP8, MNDA, MRPS16, MSH3, MUC4, NCAM1, NKX3-1, NME4, NQO2, NR1D2, NR1H2, NR4A3, NRN1, NUDT21,
NUDT4, OAS2, OLFM4, P4HA1, PAK1, PDK1, PEA15, PEG3, PELI2, PF4, PFKL, PIR, PITRM1, PITX1, PLAT, PLAUR, PLBD1, PLP1, PPA2, PRKAG1, PRKCA, PRKCB, PRMT1, PSMD10, PTBP3,
PTX3, RAB5B, RAP1B, RBBP4, RCAN1, RFC2, RHOC, RNF130, RNF167, RPA2, RPP40, RPS4Y1, RPS6KA3, RPS6KC1, RRAS, RRP8, RRS1, SCAMP1, SCML1, SCYL2, SELE, SERINC5, SERPINA3, SERPINB6, SH3GLB2,
SIGIRR, SIRT3, SLAMF7, SLC1A5, SLC22A3, SLC44A4, SLC7A11, SMAD1, SMARCA1, SORD, SPP1, SPRY2, SRC, SRPX2, SRSF1, STEAP1, TAF9B, TAGLN2, TAL1, TARBP1, TCEAL9, TFDP2, TGFBR2, TLR4, TMOD3,
TNFAIP3, TNFSF10, TOX3, TRIB2, TSPAN6, TSPAN8, TUBB, TUBB2A, TYR, TYRP1, UBE2M, UBE2S, UCHL1, USP18, WLS, YIPF5, YME1L1, YWHAB, ZBTB38, ZFP36L1, ZNF274

Down-regulated or lower (246):
CCN2, PLVAP, HTATIP2, LAMP5, FST, POLR2I, PLEKHM1, CCN1, PLN, CYP27B1, CCNE2, FBLN2, EOGT, CYP26B1, CXCL14, MT1M, DSE, ELF4, MOK, RABGGTB, GOLGA8H, ZFPM2, SORBS3, GPER1, FUT1,
FBXW12, TIMP1, ARMCX1, FARP1, SCG5, RGS5, ZNF160, PPARG, PLA2G4C, RGCC, ITPRID2, FBN2, RAMP3, ADGRF5, G0S2, IL17RB, GPRC5A, CXCL12, JCHAIN, DYNLT1, SLC39A8, POLR1B, RUFY2, PODXL, SEMA5A,
FN1, PLXNB2, PXDN, SLC39A14, C2CD5, MT1HL1, INHBB, SOCS1, GOLGA8A, CKM, RFTN1, CRYAB, ENPP1, KLHL41, FLT1, GRIA2, CD55, TCF7L1, GREM1, CD40, COQ8A, RBM26, PPP1R3C, DIP2A, ZNF611,
IRS1, PELI1, RGS16, MFAP5, GDPD3, SPARCL1, ABHD3, BOP1, PDE4A, C4BPA, PLXND1, PLEKHA5, ANGPTL2, TOB1, PTPN3, LSM5, SCAND1, MICAL2, SLC30A1, ARNT2, SPRR1A, SPG7, CHGB, MYL2, ARHGAP29,
CPE, ARFGEF2, ATP2A2, MT1E, ATP2A3, INHBA, VPS13C, MMP2, HMGN3, MB, S100A8, RAP1GAP2, DLC1, FRY, XYLT1, ISYNA1, SLC20A1, RARRES2, COL4A3, CA4, PDLIM5, KRT14, BPIFA1, CD93, PAPSS2,
VDAC1, TIMM9, TNNC1, ASS1, ZNF512B, HSPA8, RAPGEF5, FKBP4, PCNA, SLC29A1, SEZ6L2, MT2A, MN1, CD44, NXN, PIP, MCAM, SLPI, LPIN1, DLD, RGS13, SDC1, SLN, BGN, ELN,
SLC35D1, DOCK9, NUPR1, TAGLN, CLEC3B, SYNC, TYMS, CSTA, ADCY9, ATP8B1, SH2B2, ADCY1, LYZ, EXT1, MCOLN1, HSD17B2, RTN2, DAPP1, REV3L, MTCL1, AMIGO2, SLC31A2, CRCT1, SLCO4A1, DBI,
CLIC5, TTN, NNMT, MMP9, EEF1A2, KCNJ16, EHD2, C3, SAMD4A, PUDP, MYLK, KRT8, NUP85, ORC1, MGLL, YTHDF1, SEC24A, TMT1A, AQP1, GLS, ADIRF, ANXA4, MT1X, APOLD1, MT1G,
HOPX, VAMP8, VWF, KRT23, RET, MT1F, SLC38A1, ENPEP, ITSN2, CYTL1, DNAJA3, ZBTB20, GUSB, ACAT1, MT1H, PYCARD, PIK3C2B, CNDP2, THBS2, ACSL1, PPP1R16B, TNFRSF11B, SIKE1, CPT1A, SOCS2,
CHST15, PHTF2, FRZB, MAGEA3, CDH13, CA2, COX7A1, CCL21, SEC14L1, NOTCH2NLA, DENND3, HK2, MCM4, AHR, MCM5, ASPN, PPL, DDAH1, SVEP1, POSTN, SPRR2B
